# BMY 7378

Organism: Homo sapiens
Source: Enrichr library Proteomics Drug Atlas 2023
Set type: proteins whose abundance changes after treatment with a compound
Resource: https://www.nature.com/articles/s41587-022-01539-0

Up-regulated or higher (147):
OSBPL2, CCDC112, TRAPPC3, IER3IP1, VSNL1, PXMP4, MEX3A, VMA22, TSPAN5, H1-2, ZNF600, CYP51A1, CEP70, BCL2L1, LYRM1, MIS12, ZNF646, ZC3H6, MIIP, REV3L, SYDE1, RPS6KA2, VMA21, BTBD7, TET3,
ATXN7L3B, AKAP6, KIAA1586, JAK2, ZNF302, TMCC3, RPL26, SMYD2, XRCC5, NDRG2, SP100, STK40, GPR180, MIEN1, TRIM62, GK, ENO1, TEAD3, TDRD9, NOTCH3, ZNF282, FNTA, PFDN5, HSPA14, MYH4,
FAM241A, FANCG, LOXL2, CYBA, AGPAT4, SLC7A6, FAT4, NOVA2, CTDNEP1, NAPB, ALG12, DALRD3, UBE2L6, SORT1, MPHOSPH9, LMF2, PRKRIP1, SMC1B, TINAGL1, SLC7A2, SP140L, TRIM23, S100A14, CAPNS1, CALM2,
SYPL1, SMIM19, TOMM5, H1-5, CEP63, TOB2, LGALS1, ADCK1, USP27X, ITPR2, MTF1, DDT, PNPLA2, BCAM, LMOD1, MAT1A, LGALSL, UBQLN2, CD99, HEMK2, PRR5, CCNY, KLHL23, ASAP2, WHAMM,
KLC1, SERPINC1, MIGA1, SLC35A4, H3-3A, SLC16A3, H1-0, DDX60, DDTL, CCDC9B, COPS4, PLXNB1, MALSU1, RNF139, ATP5F1D, MDP1, ZNF484, SYNGAP1, RNF145, RPS15A, GPANK1, ARF6, PRKAA2, LIPA, PDZD11,
PLOD2, YWHAQ, NUDT8, GUCD1, RNF130, FOXO1, DDIT4, NDRG1, PUM1, HNRNPK, H1-4, DOLK, LIME1, ZNF576, ATMIN, CELSR3, LIPH, SPATA13, GCA, NT5E, ZNF594, PRAME

Down-regulated or lower (147):
- AASS (aminoadipate-semialdehyde synthase)
- ACTBL2 (actin beta like 2)
- ADAM22 (ADAM metallopeptidase domain 22)
- ADAMTS14 (ADAM metallopeptidase with thrombospondin type 1 motif 14)
- ALG10B (ALG10 alpha-1,2-glucosyltransferase B)
- ANKRD2 (ankyrin repeat domain 2)
- ARHGAP22 (Rho GTPase activating protein 22)
- ARHGEF28 (Rho guanine nucleotide exchange factor 28)
- ARHGEF4 (Rho guanine nucleotide exchange factor 4)
- ARMC7 (armadillo repeat containing 7)
- ATL1 (atlastin GTPase 1)
- ATM (ATM serine/threonine kinase)
- ATP7A (ATPase copper transporting alpha)
- AXIN2 (axin 2)
- AZIN1 (antizyme inhibitor 1)
- BAHCC1 (BAH domain and coiled-coil containing 1)
- BLOC1S3 (biogenesis of lysosomal organelles complex 1 subunit 3)
- BMPR1B (bone morphogenetic protein receptor type 1B)
- BRK1 (BRICK1 subunit of SCAR/WAVE actin nucleating complex)
- CARD8 (caspase recruitment domain family member 8)
- CCDC91 (coiled-coil domain containing 91)
- CFAP58 (cilia and flagella associated protein 58)
- CLTA (clathrin light chain A)
- CMC1 (C-X9-C motif containing 1)
- COL14A1 (collagen type XIV alpha 1 chain)
- CREG1 (cellular repressor of E1A stimulated genes 1)
- CRIP2 (cysteine rich protein 2)
- CTSL (cathepsin L)
- CUEDC1 (CUE domain containing 1)
- DAP (death associated protein)
- DCLRE1B (DNA cross-link repair 1B)
- DEDD (death effector domain containing)
- DEGS1 (delta 4-desaturase, sphingolipid 1)
- DEPDC5 (DEP domain containing 5, GATOR1 subcomplex subunit)
- DHRS2 (dehydrogenase/reductase 2)
- EEF1AKMT2 (EEF1A lysine methyltransferase 2)
- EIF3C (eukaryotic translation initiation factor 3 subunit C)
- EPDR1 (ependymin related 1)
- FAM110C (family with sequence similarity 110 member C)
- FAM13A (family with sequence similarity 13 member A)
- FBF1 (Fas binding factor 1)
- FCF1 (FCF1 rRNA-processing protein)
- FGD1 (FYVE, RhoGEF and PH domain containing 1)
- FURIN (furin, paired basic amino acid cleaving enzyme)
- FYRD1 (FYRN and FYRC domains INO80 complex interactor 1)
- GINM1 (glycosylated integral membrane protein 1)
- GSTA1 (glutathione S-transferase alpha 1)
- HIVEP3 (HIVEP zinc finger 3)
- HLA-F (major histocompatibility complex, class I, F)
- HSPA1L (heat shock protein family A (Hsp70) member 1 like)
- ITGA7 (integrin subunit alpha 7)
- KDM5B (lysine demethylase 5B)
- KIAA1210 (KIAA1210)
- KMT2B (lysine methyltransferase 2B)
- LNX2 (ligand of numb-protein X 2)
- LPIN2 (lipin 2)
- MAX (MYC associated transcriptional regulator X)
- MBNL2 (muscleblind like splicing regulator 2)
- MBOAT2 (membrane bound glycerophospholipid O-acyltransferase 2)
- MCPH1 (microcephalin 1)
- MDM2 (MDM2 proto-oncogene)
- METTL25 (methyltransferase like 25)
- MID1IP1 (MID1 interacting protein 1)
- MTG1 (mitochondrial ribosome associated GTPase 1)
- MYADM (myeloid associated differentiation marker)
- MYO15A (myosin XVA)
- MYZAP (myocardial zonula adherens protein)
- NADSYN1 (NAD synthetase 1)
- NAT9 (N-acetyltransferase 9)
- NCAPH2 (non-SMC condensin II complex subunit H2)
- NDOR1 (NADPH dependent diflavin oxidoreductase 1)
- NFIB (nuclear factor I B)
- NLGN2 (neuroligin 2)
- NOVA1 (NOVA alternative splicing regulator 1)
- OPA3 (outer mitochondrial membrane lipid metabolism regulator OPA3)
- PDLIM3 (PDZ and LIM domain 3)
- PECR (peroxisomal trans-2-enoyl-CoA reductase)
- PEX6 (peroxisomal biogenesis factor 6)
- PGGT1B (protein geranylgeranyltransferase type I subunit beta)
- PGK2 (phosphoglycerate kinase 2)
- PIGH (phosphatidylinositol glycan anchor biosynthesis class H)
- PIP4P2 (phosphatidylinositol-4,5-bisphosphate 4-phosphatase 2)
- PITPNM1 (phosphatidylinositol transfer protein membrane associated 1)
- PLEKHG5 (pleckstrin homology and RhoGEF domain containing G5)
- PNKD (PNKD metallo-beta-lactamase domain containing)
- PPP1R26 (protein phosphatase 1 regulatory subunit 26)
- PRKD2 (protein kinase D2)
- PTPN18 (protein tyrosine phosphatase non-receptor type 18)
- PYM1 (PYM1 exon junction complex associated factor)
- RAB27B (RAB27B, member RAS oncogene family)
- RERE (arginine-glutamic acid dipeptide repeats)
- RGPD8 (RANBP2 like and GRIP domain containing 8)
- RHBDD2 (rhomboid domain containing 2)
- RMDN2 (regulator of microtubule dynamics 2)
- RNF220 (ring finger protein 220)
- RPP21 (ribonuclease P subunit p21)
- SAXO6 (stabilizer of axonemal microtubules 6)
- SDHAF4 (succinate dehydrogenase complex assembly factor 4)
- SETD9 (SET domain containing 9)
- SHANK2 (SH3 and multiple ankyrin repeat domains 2)
- SLC12A4 (solute carrier family 12 member 4)
- SLC31A1 (solute carrier family 31 member 1)
- SLC35A5 (solute carrier family 35 member A5)
- SLC38A9 (solute carrier family 38 member 9)
- SLC39A7 (solute carrier family 39 member 7)
- SMO (smoothened, frizzled class receptor)
- SON (SON DNA and RNA binding protein)
- SPATA2L (spermatogenesis associated 2 like)
- SPIN4 (spindlin family member 4)
- SPPL2A (signal peptide peptidase like 2A)
- SUGCT (succinyl-CoA:glutarate-CoA transferase)
- SYBU (syntabulin)
- TAF10 (TATA-box binding protein associated factor 10)
- TAF1L (TATA-box binding protein associated factor 1 like)
- TBX3 (T-box transcription factor 3)
- TIPIN (TIMELESS interacting protein)
- TMEM161A (transmembrane protein 161A)
- TMOD2 (tropomodulin 2)
- TMPPE (transmembrane protein with metallophosphoesterase domain)
- TMSB10 (thymosin beta 10)
- TNFRSF21 (TNF receptor superfamily member 21)
- TNK2 (tyrosine kinase non receptor 2)
- TNS1 (tensin 1)
- TOB1 (transducer of ERBB2, 1)
- TREX1 (three prime repair exonuclease 1)
- TRIAP1 (TP53 regulated inhibitor of apoptosis 1)
- TRIM9 (tripartite motif containing 9)
- TRIP11 (thyroid hormone receptor interactor 11)
- TTLL4 (tubulin tyrosine ligase like 4)
- TUBAL3 (tubulin alpha like 3)
- UCHL5 (ubiquitin C-terminal hydrolase L5)
- UNC80 (unc-80 subunit of NALCN channel complex)
- UNC93B1 (unc-93B1 regulator of TLR signaling)
- UPF3A (UPF3A regulator of nonsense mediated mRNA decay)
- WASHC4 (WASH complex subunit 4)
- YBX3 (Y-box binding protein 3)
- ZBTB4 (zinc finger and BTB domain containing 4)
- ZFP30 (ZFP30 zinc finger protein)
- ZFP36 (ZFP36 zinc finger CCCH-type)
- ZFP62 (ZFP62 zinc finger protein)
- ZGRF1 (zinc finger GRF-type containing 1)
- ZMAT5 (zinc finger matrin-type 5)
- ZNF185 (zinc finger protein 185 with LIM domain)
- ZNF276 (zinc finger protein 276)
- ZNF469 (zinc finger protein 469)
- ZNF57 (zinc finger protein 57)
- ZSCAN26 (zinc finger and SCAN domain containing 26)
